Set: BRD-K75534737
Species: Homo sapiens
Database: Harmonizome dataset LINCS L1000 CMAP Chemical Perturbation Consensus Signatures
Set type: small molecule perturbation
Association: gene-small molecule associations by differential expression of gene following small molecule perturbation
Measurement: gene expression by L1000 assay

Increased expression (231):
CXCL3, CCL21, NME1, LINC00652, CIRBP, MRPL12, ARL6IP4, CXCL2, UGCG, CXCL5, ARPC1B, MPG, GPR18, PPIE, BICDL1, PPP4C, ERCC1, SURF1, PARL, ULBP1, UROD, RALY, NELFB, IL1B, RSRC1,
CPNE1, SCAND1, POLD2, WDR70, H2AX, S100A13, WSB1, TRIM31, ARF5, TBC1D29P, MXRA7, LSM4, CXCL8, TPD52L2, CNGB3, CGREF1, DPM3, PSMD13, ARPC4, CAMK1, MACROD1, KIF25, YIPF2, G0S2, UBXN6,
TEAD1, VPS11, BIRC5, ECSIT, CST8, RAB31, HS1BP3, TSPAN4, SDC1, TFAM, LINC00339, STAMBP, USF2, GPX1, POLR2H, MIR124-1HG, RAB8A, GRM4, TPM1, PCDH12, SMARCD3, TFDP3, SNX17, PRLR, ATP4A,
COPS7B, FAM76A, PEX10, PPFIBP1, SLC25A11, HEMK1, GPS1, HSPBP1, VPS51, FPR1, AGBL5, SIPA1, POMGNT1, OGFOD3, RWDD2B, CSF1, RRAGB, CSN1S1, TWF2, CCNB2, LYRM4, WTAP, CBLIF, NDUFB7, U2AF2,
WSCD1, SARS2, CRTAM, MMP27, ANXA7, ABCB8, KRAS, GP5, GRM1, COMMD4, ADM, RNLS, CDH16, TMEM106B, BABAM1, NTS, LZTFL1, FRS3, IKZF4, COX16, GLB1L, IL24, PKIG, EMC9, SERTAD3,
CHST12, TRMU, HES2, CHRNG, H1-0, PTPN6, TRIT1, COPS6, ST7L, ITM2B, CD79B, RARB, CARS2, GABRA1, MILR1, NAP1L4, PRMT1, SHARPIN, TMEM106C, HHIPL2, DES, CBX8, SSR3, MLX, MYT1,
SLC25A30, FBXW10B, C1orf159, CPSF4, ABHD17A, GSS, LDHC, GRTP1, TMCO1, PIGQ, BANK1, MRGBP, NDUFC1, GPN1, NDUFB11, EYA4, ST3GAL4, LATS1, SNRPN, TRAPPC9, IFT52, RAD23A, COL4A3, FBXO40, GTPBP8,
TMEM223, PTPA, RPL36, AKAP4, CUL9, SNRNP40, QRSL1, CENPX, FMO2, OR7E24, DIABLO, KAZN, SOCS7, PPP2R1A, TNFRSF14, DEXI, IL1RN, FPGS, CD1C, DMBT1, ZIC4, YBX2, ABCC3, SNX6, MRPS15,
ALDH3A2, RHOB, RECQL4, UBE2S, PDSS2, H1-10, BCKDHA, RASGRP2, TRAPPC3, ASPSCR1, TRMT112, UTP20, RUSF1, ABHD14A, CCR6, MAD2L1, HCFC1R1, CDH22, TNP1, PPP1CA, PTGES2, SLC2A8, CCL19, NMU, CYP7B1,
TAGLN, KRT33A, BMERB1, GSTCD, CD68, CSRP2

Decreased expression (285):
RPS23, USP6NL, IQGAP1, CDK2, TNFAIP1, AP3B1, PALMD, TRAPPC10, UPF2, MCCC2, PAIP2B, EPRS1, SEC63, RPS18, CYB5R2, RPS10, RPL21, ATF7IP2, IK, USP25, RPL7A, SRPK1, RPL41, NACA, ATXN1,
RAB21, CEP55, MIEF1, ZFC3H1, AFF1, HIVEP1, MAN2A1, WNK1, HSD17B4, ARID3A, DDX5, MTM1, EFNA1, FRYL, MYO1D, SMARCC1, YIF1B, RARS1, SERINC5, APC, PITPNA, IL13RA1, SH3BP5, ZFAND5, UPF3B,
GLS2, ARFGEF1, RIOK2, CRYBG1, OR7A10, BTAF1, TRIM27, RPL23A, RBM34, ACLY, FNBP1, STAT1, PDIA5, PRDM4, RPL32, FMR1, RAB3GAP2, GYG2, SRP14, RPS4X, RANBP2, PITRM1, ITPKB, ATP2A2, HNRNPAB,
CAB39, SEC31A, DMXL1, WNT10B, JPT2, GNRH1, DNAJA1, SNX27, SLC26A2, FOLH1B, TPR, PURG, PRRC2C, ZC3H13, FAM20B, ERC2, YTHDC2, HECA, ADAR, ANKS1B, RAPGEF2, PLAG1, HSPA4, RPL9, PROSER1,
HSPA12A, OPRK1, POGK, FTO, SLC22A1, GRB10, GREB1, MBTPS1, ZBED4, QKI, ADAM23, RPS15, RBM5, FAF2, NCBP1, ALDH18A1, TRIM22, EDRF1, FHOD3, ROCK2, ARHGAP32, STK38L, APBB3, PTH, SSH1,
LARGE1, VPS54, MARK3, ZNF235, NAA35, PPP2CA, XRCC5, ZNF207, NOL8, PGAP1, EPM2A, RPS24, HPGD, RPL31, ITSN1, KIAA1549L, PI4KA, ALDH7A1, DOCK2, CNOT1, NIN, SERPINA6, IL9, RPL4, TDP1,
SYNE2, DST, SLC35E2B, NSUN6, ZNF227, CDK7, AQR, CDH12, PDCD4, TRIP12, EFCAB14, PTPRR, FAM222B, GABRA5, FKRP, MLNR, ZNF106, TET3, ARID5B, ATP5F1B, UNC93A, CLPX, RPS6KA3, ACOXL, DCAF6,
PTGES3, ZC3H11A, FBXW11, SMC1A, PDIA6, XPOT, ZBTB39, GPR161, EML1, UBE2G1, POLR3E, RTF1, PCBP1, PARP4, BCLAF1, ECHDC1, NT5DC3, MAN1A2, ZNF510, TJP2, RPL39, JADE3, CRHBP, PRG4, SLC35D1,
MTO1, MTOR, PRDX6, ZNF682, UBR5, NAT2, RBBP6, MEF2A, RPL30, RPL6, KLHL20, MCM3AP, FAM193A, USP53, GCGR, TMEM164, GJC1, GCC1, RORB, AKAP11, HSP90AB1, UFC1, DDX17, RPS14, NKTR,
DAPK1, ZXDC, PSMD7, RTN4, PDXDC1, PEX1, GPATCH8, SECISBP2, PSMB8, ECPAS, IARS1, BUB1B, PSMD1, SYNE3, TUG1, PLCL2, DICER1, AGO2, BRCA2, KLKB1, IMPG1, AACS, STX2, WASF3, MGAM,
MTNAP1, DVL3, SEPTIN8, ITSN2, GIGYF2, EEF1B2, PLCE1, CDC42BPA, ZSCAN32, KRT76, NOAZFP, SEC14L1, RPS27, MDFIC, HSD17B1, CRYBG3, ZNF141, PLEKHA8P1, HOXD1, UBXN4, ME2, PAPOLB, PRP4K, USP34, ATAT1,
KHDC4, LONP2, AGTPBP1, SEL1L, PLP1, TUT7, ADGRG1, EIF5B, SOX3, CTPS2
